Gene list: SMAD4
Species: Homo sapiens
Database: Harmonizome dataset LINCS L1000 CMAP CRISPR Knockout Consensus Signatures
Description: SMAD family member 4. This gene encodes a member of the Smad family of signal transduction proteins. Smad proteins are phosphorylated and activated by transmembrane serine-threonine receptor kinases in response to TGF-beta signaling. The product of this gene forms homomeric complexes and heteromeric complexes with other activated Smad proteins, which then accumulate in the nucleus and regulate the transcription of target genes. This protein binds to DNA and recognizes an 8-bp palindromic sequence (GTCTAGAC) called the Smad-binding element (SBE). The Smad proteins are subject to complex regulation by post-translational modifications. Mutations or deletions in this gene have been shown to result in pancreatic cancer, juvenile polyposis syndrome, and hereditary hemorrhagic telangiectasia syndrome. [provided by RefSeq, Oct 2009] (NCBI Entrez Gene Database, 4089)
Link: https://ncbi.nlm.nih.gov/gene/4089
Set type: gene perturbation
Association: gene-gene associations by differential expression of gene A following perturbation of gene B
Measurement: gene expression by L1000 assay

Increased expression (250):
CALML5, DEGS1, NVL, NFATC3, KRT1, DNAJA3, KRT14, CXCL13, FGFR1, DSG1, CST6, CXCL9, SRD5A1, MLPH, PEG10, HPGD, LORICRIN, SFN, AKR7A2, CTNND1, DSC1, MAP7, LYPD3, KRT16, DSP,
RAB38, GAPDH, KRT2, NXN, CALML3, SCGB2A2, DCLK1, ARG1, TUBB2A, CD40, ISG15, CXCL10, PLEKHA5, PPL, TUFT1, PACSIN2, TYRP1, CWH43, TUBA4A, CDSN, HOPX, RNF167, SCGB1D2, JCHAIN, TMEM45A,
RUNX3, AMIGO2, RFTN1, LCE2B, CITED2, KLK5, TOX3, KRT17, PON3, GAL, SEMA4C, ANO10, ENPP2, LPCAT1, SPINK5, SLC25A6, ZNF750, RTN2, IFI27, NAV2, UBR4, PERP, ATP8A1, CHKB, PKP1,
GGA1, CCL19, SDC4, EPB41L4B, RNASE1, EPHX3, STIP1, DUSP2, QPCT, IGSF3, LGR4, TENT4A, SH3BGRL, EXPH5, LAPTM4B, AKR7A3, FTH1, DCT, PHLDA2, CCL5, SIDT2, MOSPD1, HTATIP2, KRT10, SLC38A1,
JUP, SFTPB, SOWAHC, EGLN3, L1CAM, ABCA2, EPHX1, CLCA2, AMMECR1, SLC7A5, CADM1, PMEL, MGRN1, PLEKHM1, DSTN, HAL, SLURP1, BSG, AVPI1, GULP1, SMPDL3A, G6PD, FIS1, AKAP9, RPS5,
EGR3, S100A7, LIMCH1, UGT2B17, COL7A1, INSM1, TSC22D1, BANK1, PLD3, IMPA2, AQP3, CRCT1, RBPMS, LY6G6C, CHAC1, MAF, AMDHD2, DVL1, CST7, CD82, SPIB, PPFIBP2, IDO1, SIRT1, MAPK6,
HLA-DQB2, EIF3B, ATP6V0A1, MPHOSPH8, TFAP2C, PLAAT3, LDOC1, IRF8, POLG2, SERPINI1, XCL1, BST2, HSPA4L, PRSS8, RTL8C, PUF60, MEST, IDS, ORC1, CD22, APOD, CTSA, NPR3, SHROOM2, EZR,
EXT1, ACTN4, SPINK2, ATP6V0D1, AKR1B1, SOX9, CCNB1IP1, CCN3, ABCG1, SST, PHTF2, AP1M2, CRABP2, ELOVL4, IL18, OSR2, MICAL1, CGA, IFI44L, PRKCZ, TES, SIK1, PENK, TAX1BP3, PMP22,
ACP3, CDH1, NKG7, GCG, FZD5, ACOT7, GJA1, ESRP2, DHRS1, AKAP8L, TP63, CIT, COL4A3, DDI2, ENO1, MS4A1, IER2, GLS, TSPAN9, MORC2, MYH9, DGS2, AZGP1, LMNA, EBI3,
IER5, INHBB, SLC16A6, VCAM1, CD8A, ACO2, SLAMF1, CRISP3, PAPSS2, ELF5, LY6E, ZSWIM8, P4HB, CLEC3B, HAUS3, BCAP31, JMJD6, RAPSN, PLAGL1, CTSH, TTC39A, ATG4B, ELF4, ARNT2, KCNS3

Decreased expression (250):
CFI ANXA1 RARRES1 MGP CASP10 CXCL8 NRN1 CASP2 STEAP1 SERPINA1 GLUL F3 LYZ ADD3 EIF5A AKR1C3 VCAN ALDH1A1 CEMIP LXN SERPINA3 SRPX2 RGS4 FHL1 SPRR3
CTSZ KCNJ16 HS3ST1 TMT1A SORBS1 CDH2 FCGR2A AKAP12 LEF1 ERAP2 TSPAN8 ALOX5 SPARC AEBP1 RCAN1 PLA2G2A MBD2 LGALS13 ELOVL2 ELK3 NID2 OPHN1 IFRD2 TCN1 IFI16
MECOM PCDH9 PRKCA SORD FPR1 CYBA NPY1R ATP1A2 CPVL BEX1 DOK5 DUOX2 SCD5 TM4SF1 MS4A4A ZFP36L2 TFF1 FKBP5 GAP43 ACTA2 RGS10 ACAT2 UGT2B28 DDX11 SPTBN1
TFDP1 CSGALNACT1 ARHGEF6 CNTN1 PTPRD PLSCR4 TGIF1 EFEMP1 PMP2 IGFBP5 DHRS2 CTNNB1 CD93 TLR4 CLIC5 PELI2 REG1A SERPINA5 DPYD GPX2 LEPROT GSTM3 SMAGP CNOT4 C3
PLSCR1 C1QTNF3 BGN LCN2 TRIM22 PTPRG PLN FAM171A1 BMP7 THBS2 CFB DPEP1 SLC16A4 MERTK GCA DYNC1I1 ID1 SYNE3 NT5E NLGN4X ACYP2 FYB1 CHPT1 FLI1 PPBP
LTF MFAP5 CCN2 PTPRN2 GLIPR1 NME4 PLLP EVI2A GNAQ CLINT1 PF4 TMPRSS4 USP7 ASRGL1 FAM169A DHRS9 EMP1 SPINK1 ITGA6 FCGBP CDC42SE1 VSIG4 BHLHE41 EIF6 SLC4A4
SCD SSBP1 CTSB GIMAP6 SLA SERINC5 LAIR1 CSPG5 CYRIA CLDN10 FXYD5 SLC2A5 LMO2 SFRP4 LAPTM5 IL6ST RUBCNL MSR1 FZD6 PAN2 ITGA5 LYN CD302 ABAT EIF2S3
CTSS SULF1 SRPX TNFAIP6 SERPINB1 ALDH1A3 CCNG1 COQ8A SCRG1 TMEM100 DNTT DCPH1 PLOD2 LIPG NUDT11 UBE2B ST6GAL1 GRIA1 CEPT1 S100B NDUFV2 PFKFB3 SYBU ST3GAL6 BRD2
IL33 GSTK1 KHDRBS3 CASP4 CEL HNRNPL MAN1A1 C7 JPT1 ID4 MUC5AC S1PR1 ALB G0S2 S100A8 MAL MRPL22 MT1H MEG3 F13A1 ZDHHC6 LILRA2 SLC2A10 TADA2A LAMB1
MRFAP1L1 ARHGEF3 ADAM28 LTBP1 TIMP4 CES1 AK4 LGR5 IFITM2 RGS5 MXRA5 NAP1L3 FHIT ADAM10 PTDSS1 H1-10 EPS8L3 AGPS ID3 CXCL1 GPC3 ARHGAP15 MYB IGFBP6 PRRX1
